# CPC006 HCT116 6H-BRD-K05649647-20.0

Organism: Homo sapiens
Source: Enrichr library LINCS L1000 Chem Pert
Set type: genes differentially expressed after treatment with a drug or compound
Resource: https://clue.io/

Up-regulated or higher (99):
PLIN3, HTT, BNIP3, BMP15, XK, ZWILCH, PLCE1, CEP76, CYP1A2, ABHD6, RFX1, FRS3, EPN2, SRC, GJB3, GADD45A, C5, IGF1R, ATP11B, C11orf71, CCL25, TCERG1, SPICE1, FAM234B, CRB1,
UCP3, KLHL27, ADCYAP1, ASPN, CPD, ZSCAN5A, CCND2, CCDC144A, COL11A1, ALDH1A3, PAX4, ASCL1, HEY1, ALG8, PDLIM4, LAMP2, MVB12B, ITGA7, AAGAB, SLC30A10, C2CD5, LMO4, IFT81, UBQLN2, NRIP3,
CHST5, PLS1, SOD2, IGKC, L1CAM, ASB4, ATP5PF, PCDHB17P, INHBE, ATP6V1D, RPA2, CBLL1, SNAPC3, IL16, DR1, PRPF18, ABCE1, CRTAP, ADRA1A, PCLAF, ASCC3, BATF, ASRGL1, TBC1D1, CIZ1,
WSB1, ZXDC, HESX1, APEH, CLCNKB, ADH5, CLIP1, TPM1, LRPAP1, CEP104, CLTA, DBH, ERLIN1, C1orf56, CA14, ZWINT, GNG5, ASMTL, ZXDB, KAZN, ENSA, DSG2, ELF5, GYS1

Down-regulated or lower (55):
- EML3 (EMAP like 3)
- ZYX (zyxin)
- BFAR (bifunctional apoptosis regulator)
- BACE2 (beta-secretase 2)
- NTRK2 (neurotrophic receptor tyrosine kinase 2)
- HCG4B (HLA complex group 4B)
- FFAR2 (free fatty acid receptor 2)
- ZPBP (zona pellucida binding protein)
- ZZEF1 (zinc finger ZZ-type and EF-hand domain containing 1)
- SKIC2 (SKI2 subunit of superkiller complex)
- ZNF586 (zinc finger protein 586)
- PSMB5 (proteasome 20S subunit beta 5)
- ZNF84 (zinc finger protein 84)
- ARID1A (AT-rich interaction domain 1A)
- HADHA (hydroxyacyl-CoA dehydrogenase trifunctional multienzyme complex subunit alpha)
- CDH2 (cadherin 2)
- PHGDH (phosphoglycerate dehydrogenase)
- KLHL21 (kelch like family member 21)
- ZNF93 (zinc finger protein 93)
- IGFBP2 (insulin like growth factor binding protein 2)
- BBX (BBX high mobility group box domain containing)
- ESS2 (ess-2 spliceosome associated protein)
- LHX1 (LIM homeobox 1)
- ZNRF4 (zinc and ring finger 4)
- ADRB3 (adrenoceptor beta 3)
- POLR1HASP (POLR1H antisense, pseudogene)
- FHL2 (four and a half LIM domains 2)
- BTC (betacellulin)
- DYNC2LI1 (dynein cytoplasmic 2 light intermediate chain 1)
- H2AC11 (H2A clustered histone 11)
- HNRNPU (heterogeneous nuclear ribonucleoprotein U)
- CHRNG (cholinergic receptor nicotinic gamma subunit)
- PDIA6 (protein disulfide isomerase family A member 6)
- LINC01565 (long independently transcribed non-coding RNA 1565)
- ABCD1 (ATP binding cassette subfamily D member 1)
- ACTL7A (actin like 7A)
- H4C6 (H4 clustered histone 6)
- DDX27 (DEAD-box helicase 27)
- BLCAP (BLCAP apoptosis inducing factor)
- DERA (deoxyribose-phosphate aldolase)
- RARB (retinoic acid receptor beta)
- ZNF839 (zinc finger protein 839)
- TP53BP1 (tumor protein p53 binding protein 1)
- ZP2 (zona pellucida glycoprotein 2)
- ZSCAN12 (zinc finger and SCAN domain containing 12)
- ST3GAL6 (ST3 beta-galactoside alpha-2,3-sialyltransferase 6)
- CASP3 (caspase 3)
- C6orf62 (chromosome 6 open reading frame 62)
- APOA1 (apolipoprotein A1)
- NMRK1 (nicotinamide riboside kinase 1)
- DCTN3 (dynactin subunit 3)
- RXYLT1 (ribitol xylosyltransferase 1)
- ZSCAN16 (zinc finger and SCAN domain containing 16)
- IGFBP1 (insulin like growth factor binding protein 1)
- DCAF7 (DDB1 and CUL4 associated factor 7)
